Set: CPC001 HCC515 6H-homoharringtonine-10.0
Species: Homo sapiens
Database: Enrichr library LINCS L1000 Chem Pert
Set type: genes differentially expressed after treatment with a drug or compound
Resource: https://clue.io/

Up-regulated or higher (164):
SORBS3, PTPRF, NR1I2, CDADC1, HOMER2, C1QB, CXCR4, UBQLN2, TRIM13, BAP1, HNRNPA3, FDFT1, PRKAR1A, GNAL, HADHA, GPR107, SH3BP5, ADRB3, GALNT11, CYSLTR2, APOO, CLDN7, ZNF821, EI24, CENPF,
EHD2, DSTN, CCDC59, C11orf71, CA14, CAV2, RAD50, BAG4, RAD9A, PGM5, CYTH1, GTF2E2, AIFM1, PKP3, CLN8, CAPN10, TLCD3A, AQP1, CAB39, KIF5B, COPZ2, CEP104, PNP, GTF3C5, REG1CP,
ZNF91, ATXN10, FBXL12, GREM2, ANGPTL2, FRY, UTP14A, PRKAR1B, NOX4, FOXA2, LAP3, TAF1A, BECN1, ZNF862, AURKA, ATG9A, PHKB, CD84, EZH2, ATP6V0E2, ARID5B, IPO4, CDK11A, C1orf54, ARHGAP35,
CAV1, GALNS, ART1, GOLGA2, APEH, ELF5, CCL25, XPNPEP2, DCUN1D4, ADO, BOP1, GGCX, APOOL, BTN2A2, HEMK1, H2BC4, CACNG5, ANKRD36BP2, ASF1B, ANXA11, TMCO1, AASS, GCFC2, ATPAF2, GARRE1,
DHRS12, KIF20A, ERAP1, CD44, ADAMTS7, CAPN6, CDC14B, FLAD1, FGFBP1, GULP1, CALU, AMDHD2, DGCR11, PRCP, JPT2, FN1, PYGO1, CCND2, PWP1, EEF1D, CALM1, SLC35A1, DYSF, HCFC2, ATP2B2,
ACKR4, EGFR, CHD8, LEPR, ANKRD10, ITGB5, GLP2R, GCAT, ATXN7L1, P2RY13, CACNG4, ZNF83, RAC2, SYK, CYP4A11, MOG, KCNK1, OXA1L, CCR9, NVL, ABCA5, DNAJC9, HNF4G, FGF6, MPC2,
NPM1, ADCYAP1, AP2S1, GPC1, HSPA8, ATP5F1D, ATAD3A, HDC, MAMLD1, IFNA2, KLHDC8A, CDC20, CCDC25, ANXA4

Down-regulated or lower (120):
ACAA1 ACTL7A ADGRE5 ADRA1A ALDH9A1 ALDOA ALG12 ALPL AMELY AMZ2 APOA1 APPBP2 ARHGAP19 ARHGEF6 ASB8 ATP8B2 AURKA BBLN BCKDHB BCL6 BNC2 BZW1 C2orf68 C2orf72 CACNB1
CAPN1 CD81 CD8A CEACAM3 CEP135 CES1P1 CLCN4 CLEC1B CLN3 CNOT6 CNPPD1 COL16A1 COPB2 CR2 CRIPT CRK CROCC CRTC3 CRY2 CRYBB1 DBH DNPH1 DRP2 DYRK1B EAF2
EFR3B ELP5 EPAS1 EPS8L2 FAM53B FERMT2 FUBP1 G3BP2 GABRP GABRR2 GFPT1 GPR161 GPR85 GRID2 GTF2I H2BC8 HEPH HHLA1 HMGN5 HMMR IAPP IARS2 IDS IDUA IGHM
IL16 INPP5B IQCH IQSEC3 ITCH ITSN1 KANSL1L KDELR2 KDR KNOP1 KRT19P2 LDAH LINC01565 MBNL1 NAV2 NRIP3 OSER1 OXSM PAPPA2 PLPP1 PPIB PPID PPP1CA PPP2R5D PRAMEF11
PSG3 PSMD4 PTPRC PUF60 RETREG2 RIOX1 RPL39L SKIC2 SYNRG THRA TIMM22 TMA16 TRIM2 VCAN XK ZFAND5 ZNF274 ZNF783 ZNHIT2 ZWINT
